Organism: Homo sapiens
Source: Enrichr library LINCS L1000 Chem Pert Consensus Sigs
Set type: genes differentially expressed after treatment with a drug or compound
Resource: https://maayanlab.cloud/sigcom-lincs/#/Download

Up-regulated or higher (244):
HSD17B7, ATP8B1, EMP2, EFHD1, MYL9, CBR3, F13A1, INHBA, TNFSF4, TPM2, PIK3C2B, LOX, IGFBP5, INSIG1, NUP210, SNX11, DEFB1, JUND, KLHDC2, IFIT3, PLLP, TCFL5, IDH1, MSRB2, GRN,
MT2A, LSS, C1QA, KDM3A, ZNF189, NXN, LXN, S100A14, AUH, MEIS1, SLC35A5, CASP7, CRYAB, TRIM29, LY96, PAPSS2, APOC1, IRF7, ACAT2, HSPB8, SC5D, SNAP25, RARRES2, PLAAT4, NSDHL,
ZDHHC7, GADD45B, RHCG, WDTC1, ASS1, GSTA4, CLN3, NFE2L1, TWF2, MX1, APOD, THBS2, TGIF1, EBI3, NEDD9, S100A7, IFIT1, NUAK1, ATP2B4, TNFSF10, SCD, SPON2, ZNF160, GTPBP8, NUPR1,
IDI1, ORAI3, TPM4, HERPUD1, OLFML3, PNRC1, TMT1A, IFITM2, TACC1, PRUNE1, IFITM1, MDK, CPT1A, SLC25A4, NEK7, REEP1, TFRC, ERBB3, PDCD4, SLC38A2, TSC22D3, RTN2, HSPB1, PLIN2, CHAC1,
SKAP2, SPP1, SELENOP, XBP1, SPINK2, CRABP2, DEPP1, ATP9A, NQO2, FDFT1, OXTR, DNMT3B, HOXB7, CHN2, CFB, BEX3, HILPDA, PROM1, WIPI1, SEPHS2, DHCR24, KLHL24, RGS1, SQLE, ADGRG1,
HEG1, SLC31A1, PXDN, MFAP5, ARMCX3, IFI27, MSRB1, PRUNE2, MEIS2, HSPA1A, MSMO1, HOXA5, CALCOCO1, SLC11A2, TTC39A, BST2, EBP, ERG28, FZD2, REXO2, CEMIP, CHST12, FABP3, SULT1A2, ABHD4,
RRAGC, CNIH4, MXRA8, STK38, MVP, DRAM1, GPNMB, PHYH, ADRB2, INSR, BLVRB, HACD1, ZNF44, MTUS1, DNAJB1, SMCO4, MAOB, OAS1, IFITM3, TLK2, LMO2, ATP6V1D, ISG15, AAMDC, PEG10,
PLAC8, HMOX1, DDIT4, GNPTAB, AFF1, CEACAM5, SCNN1A, NMI, MFAP2, PIEZO2, CCNG2, SMPDL3A, HOXC6, DSP, ALDOC, EFNA1, HSPA2, C1QB, GAS1, FDPS, SGK1, ADM, TRIM22, UPK3B, GOLGA8A,
SULT1A1, RRAGD, EEIG1, ENO2, CYP51A1, CAP2, PLAAT3, CXCL12, P2RX4, BLCAP, SLC2A10, HMGCS1, MAPK1IP1L, BAMBI, QPRT, TARP, PERP, ACKR3, FADS1, SLC2A5, PTGIS, TFAP2C, SPRR2B, ID2, KEAP1,
TP53, MMP11, KRT14, VSNL1, VAT1, CTSA, MGST3, RSAD2, CITED2, MYH10, IFI44, ATP1B1, CAMK2N1, RNF13, KRT19, ERBB2, LY6D, NEU1, SERPINH1

Down-regulated or lower (247):
OLFM4, UAP1, GRIA2, NRP1, LRRC59, BMP2, NOP16, SCUBE2, GRB14, BIRC5, STX1A, LMNB2, CXCL5, EIF2S3, FOSB, DACH1, LDHB, SERPINE2, G0S2, CHEK2, PSMF1, ADAM28, UBE2S, TACC3, LGALS4,
PYGB, QPCT, DVL1, THBD, CSGALNACT2, BOP1, NEK2, FBXO5, ABCC4, DEFA4, SOX9, PHLDA1, RELB, LAMC2, IER3, MYCBP, BUB1, F3, LTB, NDUFA10, BZW1, MYBL1, TIAM1, EIF4A1, IMP4,
NETO2, EXOSC5, CENPF, PER2, SUV39H1, MS4A3, NGRN, CXCL3, TSPAN8, MXRA7, PLAUR, PLA2G7, DUSP6, POLR1E, IL33, EREG, CHERP, SACS, BTG3, DUSP4, RUVBL2, FOS, SFRP1, NOLC1, RRS1,
ITPRID2, PLAU, MMP9, NEIL3, CXCL2, HDAC9, PID1, DLGAP5, ID1, PRSS3, ASPH, LANCL1, TWNK, CD320, PWP2, RXYLT1, DBF4, EIF3B, EPHA3, SLC6A15, GNA15, NCAM1, HAT1, TIPARP, FAM3C,
PRKDC, EGR3, TIMM13, PRR7, TGFBI, POLD2, SEMA3A, GAL, IRF8, CCND1, HMGCS2, CCL20, LGR5, CHI3L1, CCR2, STEAP3, EIF5A, DCBLD2, CSGALNACT1, ADORA2B, CXCL8, ARL4C, SMCHD1, CDCP1, CENPE,
GNG11, EMP3, TNC, TKTL1, HJURP, SERPINB7, PTGER2, NT5E, TFF1, ZNF593, RPS5, SLC14A1, EGR2, CEP170, CIRBP, SPAG1, SSBP2, SATB1, CLEC4A, KCNN4, CD1E, RTN1, COL14A1, CTNNAL1, PRAME,
SNRPB, SLC25A15, DCLK1, MKI67, GPM6B, PBK, SCG5, EPHA2, SERPINA1, PPA1, PRKCA, CSNK2A2, FJX1, PTP4A2, AREG, NOTCH2, RNF167, NTRK2, SDF4, HBEGF, S100P, MFSD12, DDX10, TCN1, ORM1,
AHCY, UBE2C, UTP14A, GRPEL1, SRM, MMP7, KIF14, TPX2, NUCLEOLIN, CLEC5A, PRTN3, PRMT1, GEM, ADGRE5, PCDH9, IL20RA, SRPX, JUN, CXCL1, RNF128, CCL2, ELANE, TFF3, ADO, LTF,
ANXA10, TMEM158, ITGA6, MAP4K4, OSBPL3, TTC3, LIF, KIF15, COL4A6, NPM3, KCTD12, KMO, NME1, CDK1, CYTL1, APMAP, ME2, UBE2E3, SLC3A1, SORD, SMOX, NHP2, E2F2, OVGP1, PTPRN2,
ODC1, PRPF40A, SPRY2, KIF20A, FOSL1, NELL2, TRAF3, NFE2L3, PLS1, E2F5, STUB1, ST3GAL5, GUCY1A1, AGR2, PLK1, IMPDH2, F5, EGR1, CEP83, KIF18B, GALNT3, TFPI2

Set: WZ-4-145
